Organism: Homo sapiens
Source: Enrichr library LINCS L1000 Chem Pert
Set type: genes differentially expressed after treatment with a drug or compound
Resource: https://clue.io/

Up-regulated or higher (150):
- HAUS5 (HAUS augmin like complex subunit 5)
- ARFGAP1 (ARF GTPase activating protein 1)
- CIB2 (calcium and integrin binding family member 2)
- H2BC4 (H2B clustered histone 4)
- KLHL20 (kelch like family member 20)
- SLC14A2 (solute carrier family 14 member 2)
- BRCC3 (BRCA1/BRCA2-containing complex subunit 3)
- AVEN (apoptosis and caspase activation inhibitor)
- IDH3G (isocitrate dehydrogenase (NAD(+)) 3 non-catalytic subunit gamma)
- APBB2 (amyloid beta precursor protein binding family B member 2)
- BBIP1 (BBSome interacting protein 1)
- MEAK7 (MTOR associated protein MEAK7)
- ARHGAP35 (Rho GTPase activating protein 35)
- SZRD1 (SUZ RNA binding domain containing 1)
- AVP (arginine vasopressin)
- APPBP2 (amyloid beta precursor protein binding protein 2)
- TBC1D13 (TBC1 domain family member 13)
- FAM174C (family with sequence similarity 174 member C)
- CDC14A (cell division cycle 14A)
- DCTD (dCMP deaminase)
- LSM14A (LSM14A mRNA processing body assembly factor)
- ART3 (ADP-ribosyltransferase 3 (inactive))
- DPM2 (dolichyl-phosphate mannosyltransferase subunit 2, regulatory)
- CDC42BPA (CDC42 binding protein kinase alpha)
- DDB2 (damage specific DNA binding protein 2)
- AOX1 (aldehyde oxidase 1)
- AHCYL2 (adenosylhomocysteinase like 2)
- GTF2H3 (general transcription factor IIH subunit 3)
- API5 (apoptosis inhibitor 5)
- PTGDR (prostaglandin D2 receptor)
- DYRK2 (dual specificity tyrosine phosphorylation regulated kinase 2)
- CPN2 (carboxypeptidase N subunit 2)
- CLDN15 (claudin 15)
- KBTBD2 (kelch repeat and BTB domain containing 2)
- BRD3OS (BRD3 opposite strand)
- ANKRA2 (ankyrin repeat family A member 2)
- CD2BP2 (CD2 cytoplasmic tail binding protein 2)
- RETREG2 (reticulophagy regulator family member 2)
- PDHX (pyruvate dehydrogenase complex component X)
- BMP3 (bone morphogenetic protein 3)
- GNAI3 (G protein subunit alpha i3)
- CYP51A1 (cytochrome P450 family 51 subfamily A member 1)
- FOSL2 (FOS like 2, AP-1 transcription factor subunit)
- DTX2 (deltex E3 ubiquitin ligase 2)
- AMDHD2 (amidohydrolase domain containing 2)
- ARIH1 (ariadne RBR E3 ubiquitin protein ligase 1)
- FBXL12 (F-box and leucine rich repeat protein 12)
- APBA1 (amyloid beta precursor protein binding family A member 1)
- AASS (aminoadipate-semialdehyde synthase)
- H2BC8 (H2B clustered histone 8)
- CREBBP (CREB binding lysine acetyltransferase)
- GRIK1 (glutamate ionotropic receptor kainate type subunit 1)
- DHRS12 (dehydrogenase/reductase 12)
- ZPBP (zona pellucida binding protein)
- VWA7 (von Willebrand factor A domain containing 7)
- HMOX2 (heme oxygenase 2)
- HTRA1 (HtrA serine peptidase 1)
- EI24 (EI24 autophagy associated transmembrane protein)
- C11orf71 (chromosome 11 open reading frame 71)
- FSTL3 (follistatin like 3)
- ANXA11 (annexin A11)
- INKA2 (inka box actin regulator 2)
- CFH (complement factor H)
- CAMK2B (calcium/calmodulin dependent protein kinase II beta)
- EPOR (erythropoietin receptor)
- TWF2 (twinfilin actin binding protein 2)
- ABR (ABR activator of RhoGEF and GTPase)
- DDX52 (DExD-box helicase 52)
- CD4 (CD4 molecule)
- TALDO1 (transaldolase 1)
- ZFAND5 (zinc finger AN1-type containing 5)
- KIF15 (kinesin family member 15)
- TANC2 (tetratricopeptide repeat, ankyrin repeat and coiled-coil containing 2)
- C1orf116 (chromosome 1 open reading frame 116)
- ASAP3 (ArfGAP with SH3 domain, ankyrin repeat and PH domain 3)
- HEMK1 (HemK methyltransferase 1, mitochondrial release factors N(5)-glutamine)
- CCND2 (cyclin D2)
- CCDC6 (coiled-coil domain containing 6)
- COL11A2 (collagen type XI alpha 2 chain)
- CCHCR1 (coiled-coil alpha-helical rod protein 1)
- DCN (decorin)
- PLEKHM1 (pleckstrin homology and RUN domain containing M1)
- BCLAF1 (BCL2 associated transcription factor 1)
- STX1A (syntaxin 1A)
- MPIG6B (megakaryocyte and platelet inhibitory receptor G6b)
- SLC19A4P (solute carrier family 19 member 4, pseudogene)
- CA5BP1 (carbonic anhydrase 5B pseudogene 1)
- ALOX5AP (arachidonate 5-lipoxygenase activating protein)
- SORBS3 (sorbin and SH3 domain containing 3)
- APOE (apolipoprotein E)
- CCDC59 (coiled-coil domain containing 59)
- MTMR1 (myotubularin related protein 1)
- BCL2L14 (BCL2 like 14)
- IGHM (immunoglobulin heavy constant mu)
- BTD (biotinidase)
- PPID (peptidylprolyl isomerase D)
- CWH43 (cell wall biogenesis 43 C-terminal homolog)
- ODR4 (odr-4 GPCR localization factor homolog)
- ATXN2L (ataxin 2 like)
- COL1A1 (collagen type I alpha 1 chain)
- BCL7C (BAF chromatin remodeling complex subunit BCL7C)
- ERG (ETS transcription factor ERG)
- ITGB1 (integrin subunit beta 1)
- C10orf95 (chromosome 10 open reading frame 95)
- IGFBP1 (insulin like growth factor binding protein 1)
- BMP10 (bone morphogenetic protein 10)
- NAP1L1 (nucleosome assembly protein 1 like 1)
- EIF2B3 (eukaryotic translation initiation factor 2B subunit gamma)
- TLCD3A (TLC domain containing 3A)
- APOA1 (apolipoprotein A1)
- C1orf35 (chromosome 1 open reading frame 35)
- NEU2 (neuraminidase 2)
- CAPN9 (calpain 9)
- NOTCH1 (notch receptor 1)
- TCP10L3 (t-complex 10 like 3 (pseudogene))
- HRH3 (histamine receptor H3)
- GULP1 (GULP PTB domain containing engulfment adaptor 1)
- HIGD1B (HIG1 hypoxia inducible domain family member 1B)
- ABCB4 (ATP binding cassette subfamily B member 4)
- ITGB5 (integrin subunit beta 5)
- BIRC2 (baculoviral IAP repeat containing 2)
- P4HA2 (prolyl 4-hydroxylase subunit alpha 2)
- ITGB6 (integrin subunit beta 6)
- MARS1 (methionyl-tRNA synthetase 1)
- C6orf47 (chromosome 6 open reading frame 47)
- CAPN10 (calpain 10)
- HUS1 (HUS1 checkpoint clamp component)
- AURKA (aurora kinase A)
- CHRNG (cholinergic receptor nicotinic gamma subunit)
- PRCP (prolylcarboxypeptidase)
- BAP1 (BRCA1 associated deubiquitinase 1)
- CSF2RA (colony stimulating factor 2 receptor subunit alpha)
- XK (X-linked Kx blood group antigen, Kell and VPS13A binding protein)
- FOXC2 (forkhead box C2)
- DNAJC6 (DnaJ heat shock protein family (Hsp40) member C6)
- IQCH (IQ motif containing H)
- ALAD (aminolevulinate dehydratase)
- PDIA6 (protein disulfide isomerase family A member 6)
- ANXA2P2 (annexin A2 pseudogene 2)
- GPR22 (G protein-coupled receptor 22)
- OTUB1 (OTU deubiquitinase, ubiquitin aldehyde binding 1)
- SPAG4 (sperm associated antigen 4)
- COIL (coilin)
- AKAP8L (A-kinase anchoring protein 8 like)
- FBXL6 (F-box and leucine rich repeat protein 6)
- RAD50 (RAD50 double strand break repair protein)
- C1QA (complement C1q A chain)
- TAF4 (TATA-box binding protein associated factor 4)
- WDR59 (WD repeat domain 59)
- FAM182B (family with sequence similarity 182 member B)

Down-regulated or lower (74):
- ABCB9 (ATP binding cassette subfamily B member 9)
- ACTR2 (actin related protein 2)
- ADAMTSL2 (ADAMTS like 2)
- ADRA1A (adrenoceptor alpha 1A)
- ATP2C1 (ATPase secretory pathway Ca2+ transporting 1)
- ATP2C2 (ATPase secretory pathway Ca2+ transporting 2)
- ATXN1 (ataxin 1)
- BCAP31 (B cell receptor associated protein 31)
- BCAT1 (branched chain amino acid transaminase 1)
- BMAL1 (basic helix-loop-helix ARNT like 1)
- BRCA2 (BRCA2 DNA repair associated)
- C1orf50 (chromosome 1 open reading frame 50)
- CADM1 (cell adhesion molecule 1)
- CALM1 (calmodulin 1)
- CCL5 (C-C motif chemokine ligand 5)
- CFLAR (CASP8 and FADD like apoptosis regulator)
- CHAT (choline O-acetyltransferase)
- CLIC3 (CLIC family member 3)
- COPB2 (coat protein complex I subunit beta 2)
- CPE (carboxypeptidase E)
- CPEB1 (cytoplasmic polyadenylation element binding protein 1)
- CYP2A7P1 (cytochrome P450 family 2 subfamily A member 7 pseudogene 1)
- DAG1 (dystroglycan 1)
- DDX3X (DEAD-box helicase 3 X-linked)
- DPF2 (double PHD fingers 2)
- DPP6 (dipeptidyl peptidase like 6)
- EIF1 (eukaryotic translation initiation factor 1)
- EPB41L2 (erythrocyte membrane protein band 4.1 like 2)
- EPHX2 (epoxide hydrolase 2)
- EXTL3 (exostosin like glycosyltransferase 3)
- EYA2 (EYA transcriptional coactivator and phosphatase 2)
- FBXO9 (F-box protein 9)
- FGFR3 (fibroblast growth factor receptor 3)
- GABRA2 (gamma-aminobutyric acid type A receptor subunit alpha2)
- GABRR2 (gamma-aminobutyric acid type A receptor subunit rho2)
- GATA3 (GATA binding protein 3)
- GUF1 (GTP binding elongation factor GUF1)
- GZMB (granzyme B)
- H3C8 (H3 clustered histone 8)
- HSF1 (heat shock transcription factor 1)
- IDS (iduronate 2-sulfatase)
- IMPG2 (interphotoreceptor matrix proteoglycan 2)
- ITSN1 (intersectin 1)
- JPT2 (Jupiter microtubule associated homolog 2)
- KAZN (kazrin, periplakin interacting protein)
- LMO4 (LIM domain only 4)
- LOC100499177
- LPGAT1 (lysophosphatidylglycerol acyltransferase 1)
- MACF1 (microtubule actin crosslinking factor 1)
- MBD2 (methyl-CpG binding domain protein 2)
- MBNL1 (muscleblind like splicing regulator 1)
- MRPL19 (mitochondrial ribosomal protein L19)
- MTCL1 (microtubule crosslinking factor 1)
- NRAS (NRAS proto-oncogene, GTPase)
- PCM1 (pericentriolar material 1)
- PNLIPRP1 (pancreatic lipase related protein 1)
- PPP1R13L (protein phosphatase 1 regulatory subunit 13 like)
- PRR15L (proline rich 15 like)
- PSMB10 (proteasome 20S subunit beta 10)
- QTGAL (queuosine-tRNA galactosyltransferase)
- RAB27A (RAB27A, member RAS oncogene family)
- RBMS1 (RNA binding motif single stranded interacting protein 1)
- SH3BP5 (SH3 domain binding protein 5)
- SMARCC1 (SWI/SNF related BAF chromatin remodeling complex subunit C1)
- SMNDC1 (survival motor neuron domain containing 1)
- SMYD3 (SET and MYND domain containing 3)
- SNHG20 (small nucleolar RNA host gene 20)
- TIAM1 (TIAM Rac1 associated GEF 1)
- TIMM9 (translocase of inner mitochondrial membrane 9)
- TMEM242 (transmembrane protein 242)
- TOP2A (DNA topoisomerase II alpha)
- TRAM2 (translocation associated membrane protein 2)
- VPS72 (vacuolar protein sorting 72 homolog)
- WSB1 (WD repeat and SOCS box containing 1)

Gene list: CPC006 THP1 6H-bi 2536-10.0
